CPC001 PC3 6H-lawsone-10.0
Homo sapiens, Enrichr library LINCS L1000 Chem Pert

Set type: genes differentially expressed after treatment with a drug or compound
Resource: https://clue.io/

Up-regulated or higher (40):
MPZL1 PKLR WASHC3 DPF2 PPP1R14B CLEC1B GADD45A HSD17B11 APOOL GATA1 ATP2C1 RPA2 ALDOA HCG4 CFAP410 IGHM KCNK7 KCNMA1 POLD4 NQO2 CLN5 FRS3 AK2 AP3S2 IFNA2
ABR ITGBL1 APEH FUT1 ENSA CLOCK SHTN1 ITPK1 CRTAP CTRB2 BNIP3 C5 MAPKBP1 AMDHD2 KRT5

Down-regulated or lower (17):
- GCAT (glycine C-acetyltransferase)
- AKR1C1 (aldo-keto reductase family 1 member C1)
- EHMT1 (euchromatic histone lysine methyltransferase 1)
- TLCD3A (TLC domain containing 3A)
- BLCAP (BLCAP apoptosis inducing factor)
- EYA2 (EYA transcriptional coactivator and phosphatase 2)
- INF2 (inverted formin 2)
- ASGR2 (asialoglycoprotein receptor 2)
- CASP6 (caspase 6)
- BBIP1 (BBSome interacting protein 1)
- CCL5 (C-C motif chemokine ligand 5)
- NR3C1 (nuclear receptor subfamily 3 group C member 1)
- ITIH4 (inter-alpha-trypsin inhibitor heavy chain 4)
- GAPDH (glyceraldehyde-3-phosphate dehydrogenase)
- CALM1 (calmodulin 1)
- SDHB (succinate dehydrogenase complex iron sulfur subunit B)
- LINC00574 (long independently transcribed non-coding RNA 574)
